Organism: Mus musculus
Source: KnockTF
Method: differential expression after knockdown or knockout of a transcription factor or cofactor; direction is not given

Most changed genes, in the source's order (200):
Lefty2, Svop, Fgfbp1, Anxa3, Lefty1, Ms4a10, Igf2, Anxa2, Gadd45g, Myl4, Krt42, Sfrp1, Tpm1, Krt17, Cfp, Ddah1, Emp3, Cldn6, Hspb8, Sct, Napsa, Klf6, Fam13c, Glipr2, Krt19,
Dcxr, Slc40a1, Stmn2, Tcl1, Slc27a2, Lgals1, Got1l1, Serpinb6c, Nkx6-3, Tacstd2, Scarf2, Vim, Htra1, Zyx, H19, Ltb4r1, Slc5a5, Tnfrsf12a, Serpine2, Ahnak, Gpr83, Gpx3, Pon2, Serpinh1, Vwa5a,
Atp2a3, Flnc, Klf7, Ddit4l, Irs2, Pdlim4, Tekt1, Slc30a2, Amotl1, Sema4a, Gli2, Acta2, Carhsp1, Hyal1, Efs, Pgc, Sp5, Cdx2, Ddit4, Calb2, Rhbdf1, Krt8, Sparc, Fcgrt, Ccnd2,
Aldh3a1, Csrp1, Ctnnal1, Krt18, Slamf9, Itgb7, Sox11, Crip2, Itga3, Ca2, Lamb3, Mt1, Pdlim2, Tubb6, Cryab, Prph, Zmat3, Tpm4, Cd80, Eras, Sfn, Prnp, Reep3, Fgfr2, Pycr2,
Pcolce2, Phlda1, Kdelr3, Dgka, Nudt18, Cyp2b23, Nphs1, Pla2g10, Slc27a3, Klhl26, Pepf, Slc38a5, Serping1, Dusp8, Mbnl2, Folr1, Mdm2, Insm1, Sulf1, Aprt, Vgll3, Rev1, Mmrn2, Nptx2, Id1,
Gdf1, Plk3, Commd3, Efna5, Ptp4a3, Pla2g1b, Gfpt2, Ssbp3, Limch1, Dnmt3l, Ccno, Fst, Hes6, Porcn, Amotl2, Myh9, Rbms1, Dars1, Col4a2, Fat1, Bgn, 1500009L16Rik, Gls2, Arl4c, Pdlim1,
Cd59a, Gtsf1l, Zfhx3, Hopx, Tmem63b, Acta1, Nfatc4, Snai3, Adrb2, Nckap1l, Slc1a4, Nsmaf, Edn1, Phc2, S100a6, Rpp25, Itpk1, Sftpd, Rb1, Fbxw17, Myadm, Gata3, Grip1, Ptprv, Id2,
Bbc3, Gpc3, Rab11fip5, Pik3r3, Nes, Cul7, Cd276, Crmp1, Tagln3, Plac8, Rhob, Ddit3, Plk2, Acaa1a, Hap1, Tax1bp3, Etl4, Zscan4c, Enc1, Anxa5, Arl6ip5, Slc29a3, Susd4, Itm2a, Gli3

Perturbed factor: Ncoa3 (DataSet_11_195)
